Dimethyl fumarate_SHP-77
Homo sapiens, Harmonizome dataset Tahoe Therapeutics Tahoe 100M Perturbation Atlas

Dimethyl fumarate perturbation in SHP-77 cell line (Tahoe Therapeutics)

Set type: drug perturbation
Association: gene-drug perturbation associations by differential expression of gene following drug perturbation
Measurement: gene expression by RNA-seq

Increased expression (100):
PDE10A, SMOC1, ADARB2, TENT5A, ENO1, PEG10, SNAP25, VGF, PDE4B, MYH9, LOC112694756, SGIP1, NALF1, CENPF, TOP2A, KTN1, PCCA, CALCA, REV3L, HUWE1, POTEF, SLC7A2, ZNF292, GRAMD4, SASH1,
CADM1, POLR2A, IRS2, PRKDC, FOXN3, SRRM2, PCSK1, PRPF8, PLCB1, SMC1A, EEF2, ARB2A, ASCL1, RB1CC1, DIP2C, TPM3, ARGLU1, NR3C1, PABPC1, PCM1, CACNA1D, CPE, GPHN, MPRIP, SRSF4,
SET, GAPDH, UBE2QL1, SPTBN1, CHST11, TCF7L2, CCDC88A, SNRNP200, SFPQ, INTS1, DPYSL3, SLF1, FKBP9, APLP2, TTC28, CHD7, MIS18BP1, NCKAP5, GSE1, FAT1, PRRC2A, HNRNPA1, TRIO, RPS12, PNN,
PSD3, AFF1, G2E3, AUTS2, MTMR7, GRB10, TRIM9, SIK3, ARID1A, RAD51B, RERE, NUMA1, HMGB3, AGAP1, NBAS, VEGFA, ATP5F1B, PSME4, PARD3, FCHSD2, STRN3, LIFR, TOX, POLR2B, YY1AP1

Decreased expression (100):
PTMA, HSPA5, HSP90B1, FTL, IGFBP5, SNTG1, ERRFI1, GPC5, RPL35A, GRIK1, TENM1, CANX, CHGA, RIMS2, ERO1A, GNAS, PTCHD4, HSPH1, CA8, MDGA2, SCG2, RPL38, ADGRL2, ZNF804A, SLC25A36,
TXNRD1, TPT1, RPS27A, DNAJA1, PNRC1, PARK7, CCT4, SLC5A3, UBB, RPLP1, RPS16, CALM2, RPS24, YWHAB, RPL31, NRG1, AKAP12, SSR2, PTGES3, RPL4, RPL12, RPL34, TKT, GPC6, AKR1C2,
IER3, GARS1, SRP72, SCAMP1, JUN, EIF2AK2, NDRG1, HNRNPU, AGMO, RPL6, ARF1, SLC35F4, ITGB1, TMSB4X, PCDH9, MORF4L2, RPS23, MKLN1, DYM, LSAMP, SOD2, CGGBP1, SOX4, FOXC1, TUBA1B,
RPL32, VIM, NPR2, EIF2S1, SF3B2, TMEM123, DNAJC1, EIF4G3, UCMA, CCT8, GDAP1, PJA2, CD55, SLC7A11, RPL36AL, EIF3J, COX6A1, RRBP1, TMSB10, FN1, KHSRP, MEAF6, ZNF518A, LARS1, NPAS3
